# Chlormadinone

Organism: Homo sapiens
Source: Enrichr library LINCS L1000 Chem Pert Consensus Sigs
Set type: genes differentially expressed after treatment with a drug or compound
Resource: https://maayanlab.cloud/sigcom-lincs/#/Download

Up-regulated or higher (250):
A2M, ADA2, ADD3, ADGRG2, ADIRF, AGR2, ALCAM, ALDH2, AMPD3, AOC1, APOBEC3G, APOD, ARMCX3, ASPN, ATP10B, ATP9A, AVPI1, BASP1, BAZ2B, BID, BIK, BIRC3, C1S, C5, CA2,
CALCA, CAMK2N1, CAPG, CASP1, CASP10, CCK, CCL2, CCL20, CCL5, CCND2, CD36, CD81, CD8A, CD99, CDC42EP4, CDH17, CDKN1C, CEACAM5, CFTR, CH25H, CHD9, CHST15, COL1A1, COL2A1, COL6A3,
COMP, COX7A1, COX7B, COXFA4, CPS1, CREBBP, CTNNB1, CTSH, CXCL10, CXCL13, CXCL14, CYBA, DAAM2, DCPH1, DENND5A, DERA, DKK3, DNAJA3, DNASE1L3, EFNA1, EIF1AY, EIF5A, ELN, EPHB2, EPHB3,
EPS15, FABP1, FANCL, FKBP1B, FOLR1, FRZB, FYB1, GAS6, GPA33, GPRC5A, GPX2, GSN, GSTO1, GZMK, HEPH, HGSNAT, HILPDA, HLA-DQA1, HMG20B, HNRNPA3, HSD11B2, ICAM2, IFITM1, IFITM2, IRF1,
IRF7, IRF8, ISYNA1, ITGA6, ITM2A, JCHAIN, JPT1, KCNQ1, KDM5D, KLK11, KLK6, LDB2, LGALS3, LGALS3BP, LGALS9, LGR5, LPAR6, LSM5, LST1, LXN, LY96, LYN, LYRM4, MAGED2, MARCKSL1,
MBTPS1, MDK, MED13, MFAP2, MICAL2, MICU2, MMP12, MPHOSPH8, MRPL57, MRPS16, MSLN, MSRB2, MUC5B, MX1, MX2, MYLK, MZB1, NBL1, NCK1, NCOR2, NEFH, NFKBIB, NFU1, NME4, NOTCH3,
NOX1, NR2F2, NTS, NUP58, OLFML2B, OLFML3, PCSK6, PDLIM4, PER2, PHACTR2, PHLDA1, PHLDA2, PIEZO2, PLAAT4, PLAU, PLEKHA5, PLPP1, PLVAP, PLXND1, POLR1D, POU2AF1, PRDX2, PRPS2, PYCARD, QPRT,
RAB20, RAB40B, RARRES2, RBFOX1, RBM26, RBP1, RGS10, RNF167, RNF43, RNH1, RPS4Y1, RREB1, RSAD2, SCD, SCD5, SCUBE2, SELENBP1, SELENOP, SELENOW, SEMA3F, SEMA4C, SERINC5, SERPINB9, SERPINF1, SERPING1,
SH3BGRL, SIVA1, SKP1, SLAMF7, SLC16A6, SLC25A11, SMC1A, SMOX, SNAP25, SOCS1, SORBS3, SPARCL1, SPOCK2, SPON1, SPRED2, SST, ST6GAL1, SUCLA2, SULT1A1, SV2B, SYNGR2, TAGLN, TAPBPL, TFF3, TGFB1I1,
TGFBI, TLK2, TMEM131, TMEM14B, TMEM176B, TMPRSS4, TNS3, TRA2A, TRIM22, TSC22D1, TSC22D2, TSPAN8, UBQLN2, UQCR11, USP7, VAMP1, VGLL4, VIL1, VSNL1, WDR7, WT1, XPNPEP1, YME1L1, ZC3H13, ZMYM2

Down-regulated or lower (243):
VAMP7, NNMT, PROM1, HNRNPAB, KRT14, TNFRSF11B, UGT2B28, PPP2R5E, G6PD, CDC42, UAP1, DSTN, RCAN1, ADAM10, PRELID3B, TXN, ABLIM1, MAP9, EIF3H, SERPINB5, BCAP31, GLDC, RPL10, NFATC3, MFAP3L,
TOMM34, S100A2, HOXC10, GPR88, NME7, HIP1R, MAGEA6, MLF1, TWIST1, DZIP1, EFHC1, DLST, SEMA5A, TCN1, PALMD, TMEM255A, PEG10, FSD1, ARHGAP29, MAGEA11, AKAP12, FAM50A, EIF3G, TFPI2, DRC9,
LTF, PTN, FBP1, DHRS2, TPBG, HOXC6, NRP1, IL13RA1, SRSF6, CNR1, MGAM, HS3ST1, PLTP, HSP90B1, KCNJ16, GNG11, TREM1, ABCB6, CD59, SYNM, DFFA, E2F2, ADAMTS1, ANPEP, B4GALT5,
FHL1, EIF6, F13A1, EPN2, GLUL, CEACAM8, SDC2, SET, LAMA2, KCNG1, PLCB1, CSTA, GPSM2, S100A10, NCAM1, CEACAM6, GATM, PENK, ODC1, FLRT3, RUVBL1, CTSZ, CAST, TGFBR3, GABRP,
PNMA8A, CALB2, HMGCS1, MYO6, IL1RAP, FAM216A, SUSD5, GOLM1, PAWR, PCOLCE2, CTSG, KRT19, SGK1, CALR, ATP5F1B, VTCN1, MMRN1, SFRP1, DSC3, SCG2, DLD, PDIA6, IL13RA2, APMAP, NT5E,
IFT57, CDH2, PTPRZ1, PTX3, TUBB2B, KRT6B, ANXA1, TNC, SLC38A1, SPA17, KHDRBS3, ASNS, PCDH9, PDE8B, DIO2, IQCK, RALGPS1, CHN1, AREG, CRISP3, ATRN, ADGRL2, SLC2A5, TAGLN2, TTC13,
CRELD2, S100A8, SGCE, IRAK1, TDO2, PDGFRA, ZNF395, CPM, FZD6, SAXO6, PNMA2, EDN3, NLGN1, ODF2, CCL18, ADAMTS5, OXTR, TFRC, WDR19, GRAMD1C, SOX11, VNN1, GUCY1A1, VLDLR, GULP1,
GOLGA8A, CCT2, TMOD1, SCN3A, PPL, DSP, DEFB1, BEX1, REV3L, ENAH, HSPA5, ACP6, MAGEA1, SSBP2, KCNJ15, KRT7, RBP4, CSRP2, CHIT1, PDE4DIP, FZD3, LAMB1, LACTB2, GNAS, SCGB2A2,
MAGEA12, ERP44, PRAME, PERP, PLA2G4A, PRR7, BTBD3, MTCL1, EREG, MAGEA3, NFASC, TLE1, AKT3, TRPS1, CAPN2, ARG2, TACSTD2, TUBB2A, KRT5, DKK1, DKC1, HPGD, VCAN, VIM, IFT81,
CRY1, SPRR3, PCSK1N, TBC1D31, SRM, S100A9, MS4A3, SLPI, TYRP1, DAZL, NFIB, TMEM45A, PDE4B, GALNT10, PRR16, PTH2R, CCN1, SLC1A1
